Organism: Homo sapiens
Source: Enrichr library LINCS L1000 Chem Pert
Set type: genes differentially expressed after treatment with a drug or compound
Resource: https://clue.io/

Up-regulated or higher (32):
- MAP7D1 (MAP7 domain containing 1)
- APOE (apolipoprotein E)
- ADH5 (alcohol dehydrogenase 5 (class III), chi polypeptide)
- GHR (growth hormone receptor)
- MISP (mitotic spindle positioning)
- NAXD (NAD(P)HX dehydratase)
- C5 (complement C5)
- YIPF1 (Yip1 domain family member 1)
- ANGEL2 (angel homolog 2)
- CBFA2T2 (CBFA2/RUNX1 partner transcriptional co-repressor 2)
- OLFML2B (olfactomedin like 2B)
- EDA (ectodysplasin A)
- FAM50A (family with sequence similarity 50 member A)
- IGHM (immunoglobulin heavy constant mu)
- POU5F1P4 (POU class 5 homeobox 1 pseudogene 4)
- CASP10 (caspase 10)
- CEP97 (centrosomal protein 97)
- B9D2 (B9 domain containing 2)
- NOTCH1 (notch receptor 1)
- AKAP13 (A-kinase anchoring protein 13)
- C6orf47 (chromosome 6 open reading frame 47)
- GNB1L (G protein subunit beta 1 like)
- CDH2 (cadherin 2)
- CPNE1 (copine 1)
- CACYBP (calcyclin binding protein)
- RAB11B (RAB11B, member RAS oncogene family)
- C11orf71 (chromosome 11 open reading frame 71)
- ASIC2 (acid sensing ion channel subunit 2)
- CDHR1 (cadherin related family member 1)
- DSG2 (desmoglein 2)
- PRCP (prolylcarboxypeptidase)
- NPHP4 (nephrocystin 4)

Down-regulated or lower (23):
- ARPP19 (cAMP regulated phosphoprotein 19)
- CACNB2 (calcium voltage-gated channel auxiliary subunit beta 2)
- CCNC (cyclin C)
- CMAS (cytidine monophosphate N-acetylneuraminic acid synthetase)
- CREM (cAMP responsive element modulator)
- CYLD (CYLD lysine 63 deubiquitinase)
- DMPK (DM1 protein kinase)
- EHD3 (EH domain containing 3)
- EIF5 (eukaryotic translation initiation factor 5)
- ERG28 (ergosterol biosynthesis 28 homolog)
- FAM120A (family with sequence similarity 120 member A)
- FAM149B1 (family with sequence similarity 149 member B1)
- IL16 (interleukin 16)
- ISL1 (ISL LIM homeobox 1)
- KIF5C (kinesin family member 5C)
- LMX1B (LIM homeobox transcription factor 1 beta)
- LOX (lysyl oxidase)
- REX1BD (required for excision 1-B domain containing)
- ST7 (suppression of tumorigenicity 7)
- TALDO1 (transaldolase 1)
- TEAD3 (TEA domain transcription factor 3)
- TRAM2 (translocation associated membrane protein 2)
- TRPM3 (transient receptor potential cation channel subfamily M member 3)

Gene list: CPC019 VCAP 6H-BRD-K98834634-10.0
